# AMG-232

Organism: Homo sapiens
Source: Enrichr library LINCS L1000 Chem Pert Consensus Sigs
Set type: genes differentially expressed after treatment with a drug or compound
Resource: https://maayanlab.cloud/sigcom-lincs/#/Download

Up-regulated or higher (247):
TIGAR TRIAP1 MICALL1 GALE PTP4A1 SERPINB5 PHLDA3 CXCL13 COL4A5 SUCLG2 B4GAT1 POLR1D CDA KCNN4 TNFRSF10B HMGA2 MCL1 STN1 PGF BEX4 ARL6IP5 EIF4EBP1 STK17A XPC BTG2
FHOD3 DENND1B TNIK HMOX2 PLK3 PLAT PTPRM ZMAT3 AEN SERPINE2 COG5 NME1 RND3 CST7 FERMT1 SHC1 DSE GM2A CASK ENC1 CXCL9 LAMA3 CEACAM1 GTF2H5 INHBA
RMDN1 ITGA6 EOGT MDM2 HACD1 RAP1GDS1 PRKX FABP1 SLC14A1 TIMM8B IER3 TM7SF3 PLXNB2 ARB2A CNN2 MAP7 BDNF NSG1 ACTR2 SOX4 AP1S1 FDXR KRT81 PEX7 BCL2A1
SLC38A1 CDKN1A GPX2 PERP ATP8A1 ACTN1 VWA8 ERAP2 PYGL RPS27L ARHGEF3 RAB38 PDGFA NME4 INPP1 ANXA3 LUZP1 TGFB1 CCNG1 ZNF226 BLCAP PCSK6 PTS SLC30A1 S100A11
ACTA2 CCDC90B GPC1 TNFSF4 PSTPIP2 DUSP4 CCND1 FAM162A DDIT4 KRT14 IER5 PTX3 BASP1 CES2 MAPK13 CSTA PIK3R3 CYFIP2 RALGDS WDR41 RAD23B ADK PLK2 IL13RA2 MICAL2
PIDD1 S100A4 SPRY2 BPI CLNS1A RGS2 DUSP14 EPHA2 NMD3 PHLDA2 TGM2 TRIM22 VEGFC STX8 FRYL CA2 DUSP6 GPX1 BAG2 GLIPR1 SLC20A1 ZBED2 RAC2 BAX S100P
SEMA3C CKB RSU1 EREG S100A2 CDC42 ACOT7 LYRM4 FSCN1 HSPA4L TGFA PTPRO TP63 POPDC3 AREG ASCC3 GADD45A ALOX5AP INPP4B P3H2 CADM1 CALML3 ZMYND8 NRP1 PFDN4
TSPAN5 LRP10 FOSL1 ASNS DDB2 ALDH7A1 FBN2 ZNF337 JAG1 COL4A6 GJA1 BHLHE40 GSTO1 CTSZ ADAM19 RHOF DEFA4 MMP9 SESN1 CD59 RPS5 PON2 KRT6A TP53I3 SLC2A1
AMIGO2 FEZ1 METAP1 VAMP8 SDC2 GDF15 RASA1 SH3BGRL3 VPS28 SVIL ITFG1 MMP8 CLCA4 MPRIP CHST2 MET PLEK2 LDB3 CAV2 CD200 CDC50A SRP72 FLNB DUSP5 MSRA
OLFM4 FHL2 APBB2 AP2B1 GALNT1 GPR87 TIMP1 SLC39A6 PHLDA1 RABGGTA EPS8L2 ITGA3 SATB2 CLCA2 NR4A2 CCND2 FIS1 ENPP2 DLK1 FAS TNFRSF12A MAP4K4

Down-regulated or lower (249):
ADGRG2, ADH1B, ALDH1A1, ANKRD10, AQP3, ARL6IP1, ASF1B, ASPM, ASPN, ASRGL1, ATAD2, ATP1B1, BAG1, BARD1, BIRC5, BRCA1, BUB1, C1R, C1S, C3, CALCA, CALR, CASP2, CASP7, CCL21,
CCN2, CCNA2, CCNB1, CCNB2, CD55, CDC20, CDC25A, CDC25B, CDC25C, CDC45, CDC6, CDC7, CDCA3, CDCA8, CDK1, CDK2, CDKN1B, CDKN2C, CDKN3, CDT1, CEBPA, CENPE, CENPF, CENPU, CEP55,
CHEK1, CHRDL1, CILP, CIT, CKS2, CLU, CRABP2, CSRP2, CXCL14, CYP1B1, DCN, DDAH2, DEPDC1, DEPP1, DLGAP5, DSCC1, DSN1, DTL, ECT2, ELF3, EMP2, EPCAM, EXO1, EZH2, F3,
FANCI, FBLN1, FBLN2, FBLN5, FEN1, FOXM1, FZD2, GABRP, GAS1, GINS1, GINS2, GPC3, GPNMB, GTSE1, GUSB, HELLS, HERC5, HERC6, HJURP, HLA-B, HMG20B, HMGB2, HMGB3, HMMR, HOPX,
HOXB7, HOXC6, HSPA1A, HSPA2, IFI27, IFI44, IFI44L, IFI6, IFIH1, IFIT1, IFIT3, IGF2BP3, IL1R1, IMPA2, INSIG1, IRS2, ISG15, ISLR, KIF11, KIF14, KIF15, KIF18A, KIF18B, KIF20A, KIF22,
KIF23, KIF4A, LAMP3, LMNB1, MAD2L1, MAFB, MATN2, MCM10, MCM2, MCM3, MCM4, MCM5, MCM7, MELK, MFAP5, MGP, MKI67, MMP3, MMP7, MSH6, MSLN, MX1, MX2, MYBL2, MYH11,
NCAPG, NCAPG2, NCAPH, NDC80, NEIL3, NEK2, NEMP1, NEU1, NMI, NPY1R, NQO2, NR0B1, NSD2, NUP85, NUSAP1, OAS1, OAS3, OIP5, OLFM1, ORC6, OSR2, PAPSS2, PBK, PCLAF, PDGFRL,
PGRMC1, PHGDH, PIMREG, PLK1, PLSCR4, PODXL, POLE2, PRC1, PRIM1, PTTG1, RACGAP1, RAD51AP1, RAMP1, RAP1GAP, RARRES1, RARRES2, RET, RFC3, RFC4, RFC5, RMI1, RNASEH2A, RPS4Y1, RRAGD, RRM2,
RSAD2, RTN3, SAP30, SERPING1, SFRP4, SHCBP1, SLC43A3, SMC2, SMC4, SOD2, SORBS3, SPAG5, SPARCL1, SPC25, SPDL1, SPINK1, SQSTM1, ST6GAL1, STIL, STMN1, SUV39H1, SYBU, TACC3, TAGLN, TFPI,
TIMELESS, TJP3, TK1, TMPO, TMT1A, TNFAIP6, TOP2A, TPX2, TSC22D3, TSPAN3, TSPAN8, TTK, TUBA1A, UBE2C, UBE2S, UBR7, VAT1, VRK1, WFDC2, YKT6, ZBTB16, ZCCHC14, ZWILCH, ZWINT
